Organism: Homo sapiens
Source: Harmonizome dataset LINCS L1000 CMAP Signatures of Differentially Expressed Genes for Small Molecules
Set type: small molecule perturbation
Association: gene-small molecule associations by differential expression of gene following small molecule perturbation
Measurement: gene expression by L1000 assay

Increased expression (48):
- ACSF2 (acyl-CoA synthetase family member 2)
- ADO (2-aminoethanethiol dioxygenase)
- ANKRD10 (ankyrin repeat domain 10)
- AREG (amphiregulin)
- ATF3 (activating transcription factor 3)
- ATP6V0E2 (ATPase H+ transporting V0 subunit e2)
- CCL18 (C-C motif chemokine ligand 18)
- CCL5 (C-C motif chemokine ligand 5)
- CDKN1A (cyclin dependent kinase inhibitor 1A)
- CYP1B1 (cytochrome P450 family 1 subfamily B member 1)
- DCXR (dicarbonyl and L-xylulose reductase)
- DDIT4 (DNA damage inducible transcript 4)
- EMP1 (epithelial membrane protein 1)
- FOSL1 (FOS like 1, AP-1 transcription factor subunit)
- FUCA1 (alpha-L-fucosidase 1)
- GADD45A (growth arrest and DNA damage inducible alpha)
- GLA (galactosidase alpha)
- GSDME (gasdermin E)
- GSTT1 (glutathione S-transferase theta 1)
- HLA-A (major histocompatibility complex, class I, A)
- HLA-B (major histocompatibility complex, class I, B)
- LMNA (lamin A/C)
- MAOA (monoamine oxidase A)
- MT1X (metallothionein 1X)
- NT5E (5'-nucleotidase ecto)
- PCK2 (phosphoenolpyruvate carboxykinase 2, mitochondrial)
- PHLDA1 (pleckstrin homology like domain family A member 1)
- PHLDA2 (pleckstrin homology like domain family A member 2)
- PMAIP1 (phorbol-12-myristate-13-acetate-induced protein 1)
- POSTN (periostin)
- PPP1R3C (protein phosphatase 1 regulatory subunit 3C)
- PRNP (prion protein (Kanno blood group))
- R3HDM4 (R3H domain containing 4)
- RAMP1 (receptor activity modifying protein 1)
- RFNG (RFNG O-fucosylpeptide 3-beta-N-acetylglucosaminyltransferase)
- RNF128 (ring finger protein 128)
- SCML1 (Scm polycomb group protein like 1)
- SELENOP (selenoprotein P)
- SFN (stratifin)
- SLC5A6 (solute carrier family 5 member 6)
- SOX9 (SRY-box transcription factor 9)
- THBS2 (thrombospondin 2)
- TLCD3A (TLC domain containing 3A)
- TMEM158 (transmembrane protein 158)
- TSC22D3 (TSC22 domain family member 3)
- TXNIP (thioredoxin interacting protein)
- VIM (vimentin)
- ZBTB18 (zinc finger and BTB domain containing 18)

Decreased expression (51):
1060P11.3, ARFGEF1, ARID4B, ARID5B, AUTS2, BASP1, C6orf62, CENPE, CHST1, CKS2, CUX1, DENND1B, EMP2, ESR1, GNAQ, IGF1R, INSIG1, KHDRBS3, KIF14, LRIG1, MBNL1, MNAT1, MPPED2, MRTFB, NAV2,
NCALD, NCOA3, NEDD9, NRCAM, NRIP1, PAM, PCSK1, PLCB1, PMM2, PRKCH, PRSS23, PTPRK, RAPGEF5, RCAN2, RHOBTB3, SLC25A13, SLC39A8, SNTB2, SORL1, STAR, TFAP2C, TIAM1, TLE1, TSPAN12, TSPAN7,
ZMYND8

Set: BRD-K60476892_-666_MCF7_6.0_h_10.0_um
